Organism: Homo sapiens
Source: Enrichr library RNAseq Automatic GEO Signatures Human
Set type: genes differentially expressed between conditions of a GEO RNA-seq study

Up-regulated or higher (250):
RBM43 SYT1 MTHFD2 GATAD1 LINC02693 TRAK2 KDM4A UFL1 SEPSECS PRSS16 BNIP3L AAK1 MIA2 ARG2 EHBP1 CCNG2 NBR1 HECA ARRDC3 MLXIPL UBE2H DUSP16 ZNF391 HSPA5 CTBS
RUSF1 MYO18B ST6GALNAC1 STC2 SESN2 TESK2 DST POLR1HASP TMEM106B TRIM6 ACSM3 PAN2 AARS1 SOSTDC1 GCLC HOXB9 SRGAP2C PSAT1 APOL6 XPOT TNKS PDCD4 ATF5 CDK19 COLGALT2
GPT2 GPCPD1 SLC7A11 H2BC21 H6PD SLCO1A2 MARF1 CEP57 PELI2 HDAC5 CUL7 FBXL13 MARS1 ATXN2L ALG10B PAX6 DNASE2 TRPM4 C4orf33 STX7 MYCL TDO2 BEX2 AGMO CCDC28A
TUBE1 DNAJB9 RAB6A ERN1 RWDD2B PABPC1L HMGCL UNC5B RUNX1 ALDH6A1 TES ACVR2B BCL2L13 HDAC9 CYLD KLF6 TMEM268 SLC3A2 MBNL2 CYP2R1 DYRK1B PHGDH RBCK1 GDF15 ERO1B
FBXO25 HSPA13 GARS1 DDB2 SLC43A1 SCARB2 FBXL20 ZFAND3 ASS1 SERINC1 CAPN5 TNFRSF10B PLD1 TCEA1 H2AC6 HINT3 RGS3 KRCC1 GRB10 NBPF11 PTPRH SEL1L ULBP1 CREBRF CBLB
ICA1 TBC1D15 SLC67A1 PCK2 CARS1 SH3TC1 TNFAIP3 ASNS CCPG1 BTG1 VEGFA KDM7A FAXDC2 SACK1A GAB2 H2BC15 FAM107B ADD3 NUDT4 CEP44 KLC4 PCYOX1L CEBPB CHAC1 TUFT1
RP11-504P24.3 YPEL1 SLC12A6 CLIC4 KLHL24 INHBE PIP4P2 ATG13 SPG11 SAT1 IDH1 GLCE ZFAND1 SLC25A40 AKNA ZNF449 ELAPOR2 BCL2 CTH NCOA7 PNPLA8 FOXO3 ATF3 ZC3H6 ZNF76
NR1D2 KSR1 EDEM1 CEBPG VAMP2 ASNSP1 SLC6A9 TATDN3 ADM2 IRF2BP2 KLHDC2 DDIT4 TMEM154 TMEM144 ACAD11 RTN4 LRRC8D PHF21A CCDC15 WARS1 YPEL5 WIPI1 BCAT1 PTPDC1 PIM1
NBAS HBP1 IL20RB MOSPD2 TRIB3 KDM6B ULBP2 R3HDM2 NIBAN1 MAP1B GFPT1 PPP1R15A USP54 SLC1A4 EIF1 TCP11L2 PCLO PRKAB2 PPM1E DDX59 GTPBP2 YPEL2 SASH1 TBC1D5 IGF1
EPAS1 PRDM9 ANXA1 PSPH ADGRL3 SLC30A6 RAB27A HERPUD1 BBC3 CNTRL JUN SGPL1 CD55 NCAM2 SEL1L3 SLC38A2 CTCFL WDR31 JMY DDIT3 CCDC71L PPP1R3E ETV1 SMIM14 RFFL

Down-regulated or lower (250):
ABCF1, ACTB, AEN, AHSA1, AKAP8, ALDH1B1, ALYREF, AMD1, AQP3, ARAP3, ARHGDIA, ARMC6, ASPNAT, ATAD3A, B4GALNT4, BAG1, CAVIN1, CBX2, CCDC86, CCND1, CDC42EP4, CENPB, CH507-9B2.5, CHMP1A, CHORDC1,
CHPF2, CHST2, CKB, CLP1, CLPTM1, CLUH, CNN2, COL1A2, CTXN1, DBN1, DBNL, DCTPP1, DDX23, DDX39A, DDX56, DHCR7, DHX37, DHX9, DNAJA1, DNAJB1, DNTTIP2, DPH2, DPP9, E2F4, EFHD2,
EGFL7, EIF2B1, EIF4A3, EIF4G1, EIF5A, EPOP, F2RL3, FADS3, FASTKD5, FBXL19, FEN1, FGFR4, FHOD1, FJX1, FKBP4, FOSL1, FTSJ3, GAS2L1, GDF11, GEMIN4, GPATCH4, GRPEL1, GRWD1, H2AX, HEXIM1,
HNRNPAB, HNRNPM, HRAS, HSP90AA1, HSPA1A, HSPA1B, HSPA8, HSPE1, HSPH1, ID1, IFI30, IGFBP4, IMP3, INF2, INTS5, IPO4, IPPK, JAG2, JMJD6, KCNH2, KIAA0930, KISS1R, KLF16, KREMEN2, L3MBTL2,
LMO2, LPCAT1, LRFN4, LRWD1, LYAR, MAGEA12, MAGEA3, MAGEA6, MARCKSL1, MBOAT7, METTL13, MFSD12, MGAT3, MRPL14, MRPS12, MRPS7, MRTO4, MT-ND6, MYADM, MYBBP1A, NACC1, NACC2, NCLN, NCS1, NDRG2,
NEFH, NES, NFE2, NIBAN2, NOL6, NOP16, NOP2, NOP56, NR2F6, NRROS, NSUN2, NT5DC2, NUMBL, NXF1, ODC1, PCNA, PES1, PGAM1, PGAM5, PHF23, PMPCA, PNO1, PNP, POLR1C, POLR1G,
POLR3H, POP1, PPAN, PPFIA3, PPIF, PRKAR1B, PRMT6, PRXL2B, PSME3, PTP4A3, PTPN7, PUS1, PYCR3, RAB5IF, RASGEF1A, RASGRP2, RBM38, RDH10, RECQL4, REXO4, RPS26, RPUSD1, RRM2, RRP12, RRP15,
RRP7A, RRP9, RRS1, SACK1D, SAPCD2, SCARB1, SDF2L1, SERPINB9, SF3B4, SFPQ, SLC10A4, SLC17A7, SLC19A1, SLC25A10, SLC25A22, SLC27A4, SLC35A4, SLC38A5, SLC43A3, SLC52A2, SLC5A6, SLCO4A1, SNAPC4, SNRNP25, SOCS3,
SPR, SRRT, SRSF1, SRSF2, SRSF3, SRSF7, STEAP3, STIP1, STMN3, STRA13, SURF6, SYNGR2, TARDBP, TATDN2, TFB2M, TFDP1, TIMM17A, TIMM22, TIMM8A, TLNRD1, TMEM158, TMEM70, TNFRSF12A, TNFRSF1B, TOE1,
TOMM40, TOMM40L, TOMM5, TRIAP1, TRMT10C, TSEN54, TUBA1C, TUBA4A, TUBB4B, TUBB6, TUSC2, TWNK, UBE2N, UBL5, UHRF1, UTP18, VCP, WDR77, ZBTB9, ZDHHC8, ZFP36L2, ZFPM1, ZMPSTE24, ZNF385A, ZNF629

Gene set: Xx-650-23 Creb-Cbp Interaction Myeloid GSE74928 1
Study: GSE74928
